Organism: Homo sapiens
Source: Enrichr library LINCS L1000 Chem Pert
Set type: genes differentially expressed after treatment with a drug or compound
Resource: https://clue.io/

Up-regulated or higher (50):
- PROS1 (protein S)
- MELK (maternal embryonic leucine zipper kinase)
- CEP135 (centrosomal protein 135)
- EHMT1 (euchromatic histone lysine methyltransferase 1)
- MBNL2 (muscleblind like splicing regulator 2)
- PRDX6 (peroxiredoxin 6)
- CCR3 (C-C motif chemokine receptor 3)
- LYRM1 (LYR motif containing 1)
- BBIP1 (BBSome interacting protein 1)
- LOC100170939
- RAC2 (Rac family small GTPase 2)
- NOC2L (NOC2 like nucleolar associated transcriptional repressor)
- CENPM (centromere protein M)
- CCL5 (C-C motif chemokine ligand 5)
- LOXL1 (lysyl oxidase like 1)
- HSPH1 (heat shock protein family H (Hsp110) member 1)
- CD81 (CD81 molecule)
- DNAJC4 (DnaJ heat shock protein family (Hsp40) member C4)
- METTL4 (methyltransferase 4, N6-adenosine)
- CDHR1 (cadherin related family member 1)
- CLN3 (CLN3 lysosomal/endosomal transmembrane protein, battenin)
- TMEM258 (transmembrane protein 258)
- ERLIN1 (ER lipid raft associated 1)
- CREB1 (cAMP responsive element binding protein 1)
- B3GALT1 (beta-1,3-galactosyltransferase 1)
- MFNG (MFNG O-fucosylpeptide 3-beta-N-acetylglucosaminyltransferase)
- EP300 (EP300 lysine acetyltransferase)
- RPAP1 (RNA polymerase II associated protein 1)
- BNC2 (basonuclin zinc finger protein 2)
- DIAPH2-AS1 (DIAPH2 antisense RNA 1)
- DICER1 (dicer 1, ribonuclease III)
- CACFD1 (calcium channel flower domain containing 1)
- MISP (mitotic spindle positioning)
- SH3BP5 (SH3 domain binding protein 5)
- ARHGAP25 (Rho GTPase activating protein 25)
- NR2C2 (nuclear receptor subfamily 2 group C member 2)
- HSP90B1 (heat shock protein 90 beta family member 1)
- USP14 (ubiquitin specific peptidase 14)
- CARHSP1 (calcium regulated heat stable protein 1)
- DPYD (dihydropyrimidine dehydrogenase)
- PTK2B (protein tyrosine kinase 2 beta)
- KCND3 (potassium voltage-gated channel subfamily D member 3)
- ANKRD12 (ankyrin repeat domain 12)
- CASKIN2 (CASK interacting protein 2)
- WNT6 (Wnt family member 6)
- ACSL5 (acyl-CoA synthetase long chain family member 5)
- BCR (BCR activator of RhoGEF and GTPase)
- ERGIC3 (ERGIC and golgi 3)
- B9D2 (B9 domain containing 2)
- HDC (histidine decarboxylase)

Down-regulated or lower (35):
- ARSD (arylsulfatase D)
- ATP8B2 (ATPase phospholipid transporting 8B2)
- BMP3 (bone morphogenetic protein 3)
- CCNH (cyclin H)
- CDH17 (cadherin 17)
- CDK10 (cyclin dependent kinase 10)
- COL4A3 (collagen type IV alpha 3 chain)
- COL6A1 (collagen type VI alpha 1 chain)
- CXCR5 (C-X-C motif chemokine receptor 5)
- CYP39A1 (cytochrome P450 family 39 subfamily A member 1)
- DHDDS (dehydrodolichyl diphosphate synthase subunit)
- DSN1 (DSN1 component of MIS12 kinetochore complex)
- ECEL1 (endothelin converting enzyme like 1)
- ECHDC1 (ethylmalonyl-CoA decarboxylase 1)
- H2BC8 (H2B clustered histone 8)
- HSPA13 (heat shock protein family A (Hsp70) member 13)
- HUS1 (HUS1 checkpoint clamp component)
- IL1R1 (interleukin 1 receptor type 1)
- KATNA1 (katanin catalytic subunit A1)
- KPNA6 (karyopherin subunit alpha 6)
- KPNB1 (karyopherin subunit beta 1)
- LAX1 (lymphocyte transmembrane adaptor 1)
- MAP4K5 (mitogen-activated protein kinase kinase kinase kinase 5)
- NR4A2 (nuclear receptor subfamily 4 group A member 2)
- NRF1 (nuclear respiratory factor 1)
- NRSN2 (neurensin 2)
- NRXN2 (neurexin 2)
- PNOC (prepronociceptin)
- PPP1R9A (protein phosphatase 1 regulatory subunit 9A)
- PTMA (prothymosin alpha)
- RPAIN (RPA interacting protein)
- SYNRG (synergin gamma)
- TRPM3 (transient receptor potential cation channel subfamily M member 3)
- UGDH (UDP-glucose 6-dehydrogenase)
- ZNF365 (zinc finger protein 365)

Gene list: CPC007 MCF7 6H-BRD-K39345836-10.0
